Organism: Homo sapiens
Source: Enrichr library LINCS L1000 Chem Pert
Set type: genes differentially expressed after treatment with a drug or compound
Resource: https://clue.io/

Up-regulated or higher (18):
APOC1, ARL4C, ATP6V0E1, ATXN7L1, BLOC1S1, BTK, CASP1, CD7, CDC45, CNPY3, FZD1, H4C4, HESX1, HOOK2, NCK2, NPR2, RNF19A, UTP25

Down-regulated or lower (10):
ANKRA2, ARHGDIA, DCAF6, DPT, FGA, HUNK, KATNA1, LAMB4, NPAS2, PPP1R26

Set: CPC004 VCAP 24H-verteporfin-10.0
